Organism: Homo sapiens
Source: Harmonizome dataset NIBR DRUG-seq U2OS MoA Box Gene Expression Profiles
Set type: drug perturbation
Association: gene-drug perturbation associations by differential expression of gene following drug perturbation
Measurement: gene expression by RNA-seq

Increased expression (33):
- GAPDH (glyceraldehyde-3-phosphate dehydrogenase)
- MYL2 (myosin light chain 2)
- SERP1 (stress associated endoplasmic reticulum protein 1)
- ATP13A5 (ATPase 13A5)
- RPS18 (ribosomal protein S18)
- RPS16 (ribosomal protein S16)
- CSNK2B (casein kinase 2 beta)
- RPL36AL (ribosomal protein L36a like)
- BLVRB (biliverdin reductase B)
- DAD1 (defender against cell death 1)
- ELOB (elongin B)
- ARHGEF39 (Rho guanine nucleotide exchange factor 39)
- SPCS1 (signal peptidase complex subunit 1)
- YBX1 (Y-box binding protein 1)
- CRYAB (crystallin alpha B)
- RPL37A (ribosomal protein L37a)
- ZNF90 (zinc finger protein 90)
- APRT (adenine phosphoribosyltransferase)
- RPL18A (ribosomal protein L18a)
- RPL36A-HNRNPH2 (RPL36A-HNRNPH2 readthrough)
- KRT80 (keratin 80)
- CUTA (cutA divalent cation tolerance homolog)
- RNF138 (ring finger protein 138)
- RPS15 (ribosomal protein S15)
- CDK2AP1 (cyclin dependent kinase 2 associated protein 1)
- LSM7 (LSM7 homolog, U6 small nuclear RNA and mRNA degradation associated)
- RPLP2 (ribosomal protein lateral stalk subunit P2)
- ALDH7A1 (aldehyde dehydrogenase 7 family member A1)
- SNU13 (small nuclear ribonucleoprotein 13)
- RPS10 (ribosomal protein S10)
- SELENOW (selenoprotein W)
- ABHD14B (abhydrolase domain containing 14B)
- S100A6 (S100 calcium binding protein A6)

Gene list: CA-44-LT45_0.1uM
Dose=0.1uM, 4-(3,4-Dichlorophenyl)-5-(4-pyridinyl)-2-thiazolamine, Adenosine A2B Antagonists;p38 MAPK Inhibitors;Adenosine A1 Antagonists;Phosphodiesterase IV Inhibitors;Adenosine A3 Antagonists targeting ADORA1, ADORA2B, ADORA3, PDE2A, MAPK13 (Novartis, 5282339)
Link: https://pubchem.ncbi.nlm.nih.gov/compound/5282339
